# TOPORS

Organism: Homo sapiens
Source: CM4AI KOLF21J CRISPRi Gene Perturbation Atlas, Harmonizome

Up-regulated genes (207):
ABCA4, ACE2, ACY3, ADAM10, ADAM18, AKR7A3, ALOX15B, ALX4, AMN, APOBEC3H, AQP8, ARF3, ARMC3, ASDURF, ASS1, ATPSCKMT, B4GALNT4, BCL2A1, BOLL, BTBD16, BTBD19, C1orf56, C6, CARNS1, CBFA2T3,
CBY2, CCL5, CCR8, CD274, CD5L, CD6, CDHR4, CDK11B, CFAP58, CHIA, CHMP1B, CHRNA6, CLCA4, CNTF, COPS9, CPA2, CPLX3, CSMD1, CSNK2A2IP, CST11, DACT3, DLX2, DMRTB1, DNA2, DNAJB11,
DUXB, DXO, EFCC1, EHF, ELFN2, EPX, EQTN, F2, FAM186A, FGD2, FGF21, FPR1, FSTL1, GBP4, GC, GIPC3, GLT6D1, GNA15, GNG13, GNG5B, GNG8, GOLGA8K, GRIK4, GSDMC, H2AC1,
H2BC1, H3C6, HBA2, HBG2, HOXD3, HPX, HSD17B13, HSPA12B, HTR2A, HTR4, IFT27, IL1R2, INSM1, ISL1, ITGB3, ITPR2, ITPRID1, KCNA1, KCNA4, KCNH3, KCNH8, KIF4B, KLRK1, KNCN, KRTAP5-7,
L3MBTL2, LAMB3, LANCL3, LBX2, LPCAT1, LY96, LYPD5, MAS1, MAZ, MCF2L2, MGAM2, MMEL1, MS4A6E, MSLN, NDP, NLRP6, NPR3, NR4A2, NTSR2, OR2AG1, OR51A7, OR51I2, OR52K2, OR9H1, ORM1,
OSGIN1, PAX3, PCDHB14, PCDHGA2, PCDHGB4, PIK3CG, PKD2L1, PKN1, PLXND1, PPEF2, PPP1R13B, PRB2, PRDM13, PRICKLE4, PRKAA2, PRKACB, PRR18, PRTN3, PSG3, RAD51, RBPMS, REELD1, REN, RGPD3, RNASET2,
RNF144B, RNF17, RNF183, RNF224, SAMD5, SEMA4F, SFTA2, SHCBP1L, SLC13A2, SLC16A13, SLC22A31, SLC35D3, SLC5A7, SLC6A13, SLC6A2, SLFN14, SLX4IP, SMYD1, SP6, SPDYE11, SPINK6, SPMAP1, SPRY4, SSBP4, SUPT20HL1,
SYNGR4, TAS2R30, TAS2R43, TBX1, TCERG1L, TCN1, TEX101, TFEB, TGM1, TMEM238L, TMPRSS11D, TMPRSS12, TNFRSF6B, TP53AIP1, TPPP3, TRADD, TRIB1, TRIM15, TUBB8, TYMP, UBA7, UCHL3, VPS37D, VSIG2, VSX1,
ZCWPW2, ZFAND6, ZNF503, ZNF556, ZNF560, ZNF648, ZSCAN5B
